Organism: Homo sapiens
Source: Enrichr library LINCS L1000 Chem Pert Consensus Sigs
Set type: genes differentially expressed after treatment with a drug or compound
Resource: https://maayanlab.cloud/sigcom-lincs/#/Download

Up-regulated or higher (247):
ST6GALNAC5, CKS1B, TYRP1, AK4, CKB, PAFAH1B1, TARP, BCL11B, DCT, KLHDC3, ADM, PLOD2, TRIP13, MEIS2, PROM1, TYMS, TENT4A, LGALS2, PTTG1IP, PRKCQ, GATA6, ST18, PNMA1, PFKP, XAF1,
TLE4, SI, PDLIM5, PIM1, HSPH1, PRUNE2, TPX2, CENPF, SOCS6, VCAM1, LY6E, MOK, PRKCA, SRC, GMPR, ANPEP, NDST1, CUL1, TCF21, RHOBTB3, DYRK1A, FASTKD3, PEG3, WT1, MYRF,
ZNF512B, UQCRFS1, PITX1, NRGN, ENC1, ABCC4, CD34, YME1L1, JUNB, UNG, LAPTM4B, SLC25A24, GNAI1, ANGPT1, GZMB, AMD1, GREM2, CARD10, KIF20A, PRKAR2B, LUM, ITFG1, DAPK1, TARBP1, ATP5F1C,
MAGEA12, SLC16A1, MAD2L1, SST, PRC1, NXN, PLCL2, FZD5, SRSF7, CCNB2, CTSZ, ADAMDEC1, AFP, APLP1, UPF2, COL4A6, NPY, HACD1, SMC4, CEP55, PSMA4, OAT, NMU, HMMR, STAR,
GLB1L2, IGFBP3, MAGEA6, TAGLN2, GREB1, TNFSF10, CCNA2, ATAD2, GNA11, PUS7, TGFBR3, DLGAP5, GZMA, HAS2, PCNT, NLRP2, CALML5, CDC20, CCNE1, P3H2, ELP1, TOX, DPYD, FZD6, DCK,
NCOA4, DFFB, FABP6, LMO4, ADGRE1, RAD51C, SIDT2, ATP2A3, TAL1, FBXO9, GNAQ, GLS, KCNK3, HOXB2, AKR1B10, NFE2, ZNF207, SHTN1, PFKL, SMARCA1, SNRPB, SLC39A14, HPGD, KIF23, GSTA1,
PLAC8, AGAP1, GNG4, SLC4A4, MCM10, DNTT, NKX3-1, GBP1, PRKCB, PRAME, GUCY1A1, FGFR3, NEK7, PHACTR2, FGL2, VANGL1, PLXNA2, NPR3, DLK1, ENPP2, RTN2, RACGAP1, CNN3, NEK2, RNF130,
AKT3, APOBEC3A, ADA, PDGFC, TMSB15A, ACTN1, GPR88, CADM1, GLIPR1, FXYD3, ASPM, GIMAP6, GUCY1B1, PRSS21, MYBL1, EPHX2, MCM6, CA9, ATP2B4, TK1, SMCO4, APOBEC3B, TTLL12, MAGED1, ITGAE,
ALDH1A1, NEFH, PRKCH, ALDH1A2, ELF4, LPAR6, MYB, SCN3A, LCP2, NDC80, TDO2, GNAS, RANBP1, CXCL11, PMM2, IARS2, PACSIN2, FOXM1, KLK8, RAC2, CCNB1, CCL8, GALNT12, PRMT1, PDE9A,
COL6A2, IQGAP2, PLCXD1, DNAJA1, TNS3, LGR4, PLAGL1, GCH1, RIMS3, GCG, CENPN, RNPS1, UQCRC2, SLC6A8, HSPA8, ARHGEF12, PTGER4, MN1, MAGEA3, PTP4A3, CXCL10, SMAD1

Down-regulated or lower (246):
ACKR1, ALDH1L1, SELENOP, DNAJC12, F3, CCN2, HP, THBS4, G0S2, SAT1, TRIM29, SPRY2, CLDN5, FBLN1, RNASET2, GLUL, S100A2, MGP, ADIRF, PLAAT3, CXCL2, GPR137B, SORBS1, C3, SDC4,
PLS3, GLDC, CRK, PER1, MAOA, ADGRG2, CD55, TFPI2, KRT5, MNAT1, TRIM22, ZYX, SOX9, SEL1L3, FAM107A, CASP2, CFB, NAMPT, FBN2, SRPX, WFDC2, RPL36, ADH1B, PDZD8, SAP30BP,
TPCN1, PMP2, EIF3G, SYBU, ZMAT3, NEBL, GPRC5A, PAMR1, APOC1, ECM1, ASPN, TCIM, SWAP70, PLAU, MXRA5, TIMP4, SLC12A2, ZCCHC24, WIPI1, LIF, WSB1, TMT1A, OGA, MT1H, AQP1,
HSPB8, S100A8, TXN, GEM, CXCL5, PPL, ALCAM, LY75, SLC30A1, CXCL8, OLFM1, ASCL1, PRDX2, ZMYND8, EEF1D, CXCL14, CXADR, ELANE, RASGRP3, SQSTM1, HBB, PABPC4, HLA-DOB, LPL, SLC39A8,
GADD45B, BLNK, UCP2, TCN1, SLC34A2, SERPINF1, UST, SCGB1A1, C4BPA, RRAGD, NFKB2, CAMK2N1, AREG, MT1HL1, SLPI, SDC1, MMP9, GBE1, GPR183, CCN1, TNC, IRX5, LMO3, AZU1, SCGB2A2,
RGS16, S100A6, FABP4, LCN2, THBD, TACSTD2, KCNJ15, TFF3, PELI1, NMRK1, THBS2, TIMP3, UROD, RAB20, SPINK1, CTSH, ELL2, TENT5A, HPX, CDKN1A, CFI, SEMA5A, ABCA3, NES, GPRC5C,
SORL1, ITGBL1, CAST, LY86, ARMCX2, TP63, KCNQ1, PODXL, APOC2, GRN, RGL2, COMP, NNMT, CMTM6, PAN2, APOD, SYT1, CFD, DST, EDNRB, GPX1, LAMC2, CDK2AP2, S100A11, EPS8,
EVA1B, RPS6KA2, GDF15, DALRD3, KANK1, NAV2, NR2C1, PDGFD, SRPX2, SIX1, PCOLCE, PHLDA1, S100A9, ASMTL, LAMB3, PLA1A, DAXX, SPP1, SERPINA3, BHLHE41, CNPY3, PDCD4, NOTCH2NLA, KCNJ16, CUTA,
MOXD1, MAPK13, ITPR3, PITPNC1, MT1X, POLG2, DHRS3, RARRES1, STUB1, SFRP4, WDR45, UCHL1, ADK, ESR1, CLU, LGALS3, HOPX, IGBP1, HEY1, MT1G, STC1, NPC2, TRIM8, APOLD1, NUP85,
CARMIL1, CCL21, LIPG, FGF1, TSC22D3, TSPAN1, ABLIM3, AHSP, INSR, LSM5, TESC, HMGA1, MKNK2, TGFBR2, ZBTB20, CYP4B1, GPX3, OPHN1, TUBB2B, CTSC, OXA1L

Set: Praziquantel
